Gene set: LY-344864
Species: Homo sapiens
Database: Enrichr library LINCS L1000 Chem Pert Consensus Sigs
Set type: genes differentially expressed after treatment with a drug or compound
Resource: https://maayanlab.cloud/sigcom-lincs/#/Download

Up-regulated or higher (241):
ABCG2, ACSL3, ACTG2, ADA, ADGRG2, ADGRG6, AGBL5, AMMECR1, ANGPTL2, ANKRD28, ANXA3, AP1M2, BAD, BAG1, BASP1, BBOF1, BCAT1, BIK, BLNK, BST2, BTG1, BTG2, BTK, C2CD5, CALB1,
CANX, CASP10, CASP2, CCL8, CCN5, CCNG1, CCNG2, CDC20, CDKN2C, CDV3, CHRDL1, CHST15, CLGN, CLTB, CLU, CNOT6, CNPY2, COL9A3, COQ4, CPVL, CSTA, CTNNB1, CXCL10, CXCL5, CXCL8,
CYBA, CYP4B1, DHRS2, DKK1, DLK1, DNAJC12, DNMT3B, DUSP5, DYNLL1, EDF1, EIF2S3, EIF4G1, EIF5, EIF5A, ERAP2, EYA2, FAM107A, FAM110B, FBN1, FCGBP, FGFR2, FMO1, FMR1, FXYD3, GABRP,
GAS1, GHITM, GLRX5, GPATCH8, GPM6B, GPNMB, GSTM3, GTF2H3, HBB, HMGN1, HMGN2, HMGN3, HNRNPAB, HNRNPH1, HNRNPM, HSPA1A, HSPA6, HSPA8, IFI27, IFITM1, IFNAR2, IGF2BP3, IRAK1, IRF1, JADE3,
KAZN, KCNJ15, KIAA0753, KLF5, KLF6, KLK11, KRT13, KRT18, KRT19, KRT23, KRT7, KYNU, LAGE3, LPCAT1, LPL, MAGEA1, MAGEA12, MAGEA3, MAGEA6, MAGED2, MAMLD1, MARCKS, MCL1, MCTP1, MEIS1,
MIA, MICB, MNAT1, MOSPD1, MRPS16, MSMB, MTCL1, MTCL2, MUC16, MXRA5, MYL9, NBN, NEU1, NHP2, NID2, NKX2-2, NLGN4X, NMI, NONO, NPIPB3, NPM1, NPY1R, OAT, OGN, OGT,
PAPOLA, PAX6, PBX3, PCMTD2, PDGFA, PDGFC, PDIA6, PEG10, PIP, PLAC8, PLAU, PLCG2, PLEKHF2, PLLP, PLS1, PNMA1, PNMA8A, POLR2I, POU2AF1, PPA1, PPIF, PPP1R15A, PPP4R3A, PRDX2, PROM1,
PSAP, PSMB4, PSMB9, PTHLH, QPRT, RAB11FIP1, RAB21, RARRES1, RMND5A, RPS4Y1, RRAGD, RRS1, RSAD2, S100A4, SCAND1, SCUBE2, SELENOP, SERPINA5, SET, SFRP1, SGCE, SIX1, SLC22A4, SLC26A2, SLPI,
SNX1, SOBP, SORL1, SPATS2L, SQSTM1, SRGAP2, SSX1, STK10, STUB1, SUMO3, TACSTD2, TAF9B, TAP1, TAPBP, TCTA, TENT5A, TFAP2C, TFF2, TGFBR2, TM4SF1, TMEM158, TMEM50B, TNFAIP2, TPD52, TRAM1,
TRMT5, U2AF1, UBA6, USP34, VAMP8, VCL, VDAC1, VPREB1, WWC1, XPO7, ZNF160, ZNF177, ZNF232, ZNF354A, ZNF721, ZNF93

Down-regulated or lower (247):
RAB3B, CCNB1IP1, EMP1, ZNF532, SOX9, PSG5, TMEM204, IRS2, SIDT2, EGFR, ASPN, DENND5A, SLC3A1, PGGHG, DSP, NMT2, ASNS, GGA3, OPN3, TLE1, GRB2, MED24, TM6SF1, SST, RGS4,
GAREM1, TIMP3, CEMIP, PDPK1, MAN2A1, PLA2G15, COG5, CHAC1, RGS5, DEGS1, EMX2, NEFM, BGN, ENC1, ADRB2, ITGA8, SLC19A2, JAG1, JARID2, NDRG1, NECAP1, LGALS3BP, RCAN2, PRKACB, TNC,
SCGB1D2, LRRN3, BDKRB1, PFKFB3, NUP85, FABP3, CNN3, A2M, USP7, ACOX1, NME3, LSM5, TEX10, KIF1B, INHBA, ENAH, DEFA4, JUP, MAP1S, SOAT1, SLC31A2, SPEN, FBXO21, PLSCR3, COQ8A,
VEGFA, WBP2, HEY1, ARID1A, GOLM1, SCGB2A1, SLC7A5, ARG1, BHMT2, EXOC7, IARS2, ACAA2, HOXB6, TSPAN7, SUCLA2, LIMCH1, CALD1, PAMR1, MAOA, NEDD9, UCHL1, CORO1B, CYP1B1, TMEM47, RHOG,
PCK1, NDRG2, PCOLCE, ADM, ADH1B, ACSL1, CDS2, TUBA4A, LGR5, BHMT, TMEM176B, MMP12, FABP1, GLIPR1, SF3A2, NNMT, NOTCH3, TBC1D4, GAB2, MAP2K1, SLC35D2, DDR2, DSC3, PLA1A, CD3D,
ATP9A, COXFA4L2, RETREG1, GJA1, LTBP3, NFATC3, PRKCA, LTB, CCL19, ESRP2, DST, F3, BICD2, ZEB1, TMEM176A, HBD, TRIB2, TGFB1I1, CYFIP2, CD2, SMAD7, PACSIN3, ATP5PD, MLXIP, AKR1B1,
PIEZO1, NME4, ACOT13, PCNA, IGFBP5, STAB1, ENPP2, NAB2, DGKD, GC, GPX1, TCN1, CDH13, TKT, ZBTB16, HYAL2, ADAMDEC1, DAB2, MICAL2, COL6A3, HBEGF, CRIP2, ID3, CCL21, JMJD6,
PI4KA, RRP15, FAM171A1, ITGBL1, CTNND1, CYTIP, FGF13, TPSB2, TPSAB1, CTH, CALML5, PLPP1, EPHX1, FHOD1, TSPYL5, SAMSN1, SALL1, SAP30BP, MXRA7, IFRD2, PNKP, FXYD2, ELP1, ARPP19, DCHS1,
NHERF1, GREM2, MMP9, PSMF1, TIAM1, GRB14, VAMP3, GRIA2, HGD, KLF7, GNG12, GOLIM4, CCND2, PFKM, CANT1, WDR7, DERA, CA2, MINK1, BRD4, GREM1, SLC4A4, CDC42BPB, NEO1, MAP7D1,
KRT16, SIRPA, TNFRSF21, POLR1D, HSPB7, OLFML2B, KCTD5, PRR16, FARP1, SV2A, TEX2, PRG2, PID1, NUDT11, ATP11B, FAM131A, TXNDC9, CRYM, CST3, KCNS3, TGFB1, ESD
